Organism: Homo sapiens
Source: KEA3, L1000FWD kinase drug targets library
Content: genes that change under drugs that target the kinase (L1000)

Genes (431):
ABCC3, ABCD3, ABCE1, ABCF2, ACADVL, ACTN1, ACTR1B, ADAMTS5, ADGRL4, ADH5, ADIPOQ, ADORA2B, ADRB2, AGT, AIF1, ALDH3A2, ANKRD10, ANKRD36B, AP1G2, AP1M2, APOD, APPL2, AQP3, ARFGAP3, ARHGAP33,
ARHGEF2, ARMCX1, ARPP19, ASAP2, ASRGL1, ATF4, ATP6V1D, ATP8A1, ATP9A, AXL, B3GNT2, BAG2, BCL2L2, BEX3, BHLHE41, BLCAP, C2CD5, C3, CACNA1A, CACNB3, CALML5, CAMLG, CAPN3, CCDC86, CCDC92,
CCL13, CCL20, CCL5, CCL8, CCN1, CCN2, CCNB1IP1, CCND1, CCND2, CCNG2, CDC25A, CDC25B, CDC42EP3, CDC50B, CDC6, CDK19, CDK5RAP3, CDKN1A, CDKN1B, CDKN2A, CHI3L1, CIAPIN1, CIRBP, CLDN7, CLU,
CNN3, COL3A1, COL9A2, CRABP2, CRIP1, CRIP2, CRLF1, CSE1L, CSGALNACT1, CSGALNACT2, CSRNP2, CSRP2, CSTA, CXCL1, CXCL13, CYB5A, CYTL1, DCTPP1, DDX18, DEFB1, DHCR7, DIMT1, DLC1, DLEU1, DNAJA1,
DNAJB1, DNTTIP2, DOCK9, DUSP14, EIF2B3, EIF2S1, EIF4E, EIF5A, ENO1, ENO2, EPAS1, EPB41L2, ETS1, F13A1, FABP4, FABP6, FAM50A, FBLN1, FEN1, FGFBP1, FGFR1, FHL2, FLOT1, FLRT2, FOSL1,
FTSJ3, FYB1, GAB2, GABARAP, GAR1, GBP1, GCLC, GCLM, GDI1, GDPD5, GEM, GLIPR1, GMPR, GOLGA8H, GPC4, GPX4, GRPEL1, GRWD1, GSPT1, GSTT1, GTF2B, H1-0, H2AC25, H4C3, HBP1,
HEBP2, HEY1, HLF, HMG20B, HMGCS1, HMOX1, HNRNPA0, HNRNPD, HNRNPDL, HNRNPL, HOMER3, HOOK2, HOPX, HOXC6, HSPA1A, HSPA4L, HSPB8, HSPH1, HTATIP2, ID3, IDH3A, IDS, IFI16, IFIT1, IGFBP5,
IGHD, IL10RA, IL13RA1, IL7R, IRAK1, ITGA7, ITM2A, ITPR3, JAM3, JUND, JUP, KAT6B, KCNK1, KCTD12, KDM5B, KIF13B, KLF4, KLF5, KLF6, KRCC1, KRT13, KRT18, KRT4, KRT5, LAPTM4B,
LAPTM5, LDOC1, LEF1, LEP, LETMD1, LGALS4, LINC00342, LIPA, LMNB1, LTB, LTF, LUM, LY75, LYVE1, MAGEA3, MAGEA4, MAOA, MAP2K3, MAP7, MAX, MCAM, MCF2L, MCM10, MCM6, ME3,
MEIS2, MGAT4B, MGLL, MICALL1, MINK1, MLXIP, MMP12, MMP7, MNT, MOXD1, MT1F, MVP, MYH10, MYO1D, NAA15, NBPF10, NDUFAF4, NEAT1, NEB, NET1, NKX3-1, NOC3L, NOLC1, NOP16, NPC1,
NPIPA1, NPTX2, NSD2, NUP155, NUP98, NUPR1, NXT1, ODC1, OGFOD1, OLFM4, OSBPL10, OSBPL1A, P2RX4, P3H2, PAK1IP1, PAN2, PARP6, PCBP2, PDE4DIP, PDGFA, PDGFC, PEG10, PEG3, PELO, PFN1,
PGLS, PHB1, PHLDA1, PI3, PIK3IP1, PKD1P1, PLA2G15, PLAC8, PLAU, PLIN1, PLSCR3, PLXNA3, PMAIP1, PNKP, PNN, POLD4, POLR1G, POSTN, PPARD, PPIF, PRAF2, PRMT1, PROCR, PRPS1, PRSS2,
PRUNE2, PSMB8, PSME3, PTGDS, PUM3, QDPR, QKI, QPCT, R3HDM2, RAB13, RALGDS, RAP1GAP2, RARRES1, RARRES2, RETREG2, RFC3, RFX5, RGS17, RIMS3, RIOK3, RIPK4, RNASE1, RNASE4, RNF167, ROBO1,
RPF1, RPL10, RPL36, RPP40, RRAD, RRM2, RRP12, RRS1, RTN2, RYR1, S100A2, S100A6, S100A7, S100A8, S100A9, SCD, SCGB1A1, SDC2, SEL1L3, SELENOP, SELENOW, SERPINE2, SERTAD2, SFN, SFXN3,
SGSM2, SH3BGRL3, SH3YL1, SHB, SKP2, SLC16A3, SLC16A6, SLC25A36, SLC25A6, SLC27A3, SLC35E2B, SLC38A2, SLC39A8, SLC4A4, SLC5A6, SLPI, SNCAIP, SORD, SORL1, SOX9, SPATA20, SPINT2, SPON1, SPRR3, SRGN,
SSR1, ST6GALNAC2, STAG2, STAR, STIP1, STK17A, STX1A, SUB1, TACSTD2, TAF10, TANK, TBCB, TCF21, TFF1, TFPI, TFRC, THBS1, THBS3, TMEM134, TMEM187, TMEM47, TNFSF4, TNNT1, TOMM20, TPM4,
TRAM1, TRIM14, TRIM16, TSEN2, TSPO, TTC39A, TUG1, TXNIP, TYMS, UBE2S, VPS13C, VRK1, VSIG4, WASHC4, WDR12, WDR13, WDR3, WDR45, WDR77, WIPI1, WNT5A, WWC1, XIST, XYLT1, YPEL5,
ZFAND5, ZIC1, ZNF586, ZNHIT6, ZSWIM8, ZZEF1

Set: PIK3CG CPC020 PC3 6H:BRD-K06750613-001-01-6:10
